Set: BRD-K92428232_HY-50877_VCAP_6.0_h_10.0_um
Species: Homo sapiens
Database: Harmonizome dataset LINCS L1000 CMAP Signatures of Differentially Expressed Genes for Small Molecules
Set type: small molecule perturbation
Association: gene-small molecule associations by differential expression of gene following small molecule perturbation
Measurement: gene expression by L1000 assay

Increased expression (28):
1060P11.3 ACSL1 ACSL3 ANKRD10 ANPEP ANXA5 ARID4B BASP1 CDKN1A CYP1B1 DEGS1 DHCR24 DMXL2 FDFT1 HERPUD1 IDI1 INSIG1 LDLR LUC7L3 MSMO1 NT5E RBM47 RDH11 SC5D SCD
SLC1A1 SLC25A37 TBC1D9

Decreased expression (14):
BAX DLK1 EDNRA FABP5 GPM6B HEY1 LYZ NID1 PAX6 PCDH17 PTPRZ1 RGS1 SPARCL1 ZIC1
